# Valdecoxib_SW 1271

Organism: Homo sapiens
Source: Harmonizome dataset Tahoe Therapeutics Tahoe 100M Perturbation Atlas
Set type: drug perturbation
Association: gene-drug perturbation associations by differential expression of gene following drug perturbation
Measurement: gene expression by RNA-seq

Valdecoxib perturbation in SW 1271 cell line (Tahoe Therapeutics)

Increased expression (100):
- HSP90AB1 (heat shock protein 90 alpha family class B member 1)
- CD44 (CD44 molecule (IN blood group))
- PKM (pyruvate kinase M1/2)
- POTEF (POTE ankyrin domain family member F)
- PLOD2 (procollagen-lysine,2-oxoglutarate 5-dioxygenase 2)
- ERBIN (erbb2 interacting protein)
- GAPDH (glyceraldehyde-3-phosphate dehydrogenase)
- ATM (ATM serine/threonine kinase)
- TPI1 (triosephosphate isomerase 1)
- PPFIBP1 (PPFIB scaffold protein 1)
- SET (SET nuclear proto-oncogene)
- MACF1 (microtubule actin crosslinking factor 1)
- NFAT5 (nuclear factor of activated T cells 5)
- CSNK1A1 (casein kinase 1 alpha 1)
- NPM1 (nucleophosmin 1)
- SMURF2 (SMAD specific E3 ubiquitin protein ligase 2)
- DOCK4 (dedicator of cytokinesis 4)
- HMGA2 (high mobility group AT-hook 2)
- IGF2BP2 (insulin like growth factor 2 mRNA binding protein 2)
- ARIH1 (ariadne RBR E3 ubiquitin protein ligase 1)
- KCNMA1 (potassium calcium-activated channel subfamily M alpha 1)
- SLC38A2 (solute carrier family 38 member 2)
- LRRFIP1 (LRR binding FLII interacting protein 1)
- ERO1A (endoplasmic reticulum oxidoreductase 1 alpha)
- PRR16 (proline rich 16)
- PYGL (glycogen phosphorylase L)
- HNRNPU (heterogeneous nuclear ribonucleoprotein U)
- PNISR (PNN interacting serine and arginine rich protein)
- FLNB (filamin B)
- ATXN1 (ataxin 1)
- WAC (WW domain containing adaptor with coiled-coil)
- MINDY2 (MINDY lysine 48 deubiquitinase 2)
- FTL (ferritin light chain)
- AGAP1 (ArfGAP with GTPase domain, ankyrin repeat and PH domain 1)
- PTK2 (protein tyrosine kinase 2)
- BICD1 (BICD cargo adaptor 1)
- ZNF609 (zinc finger protein 609)
- MBNL1 (muscleblind like splicing regulator 1)
- AKT3 (AKT serine/threonine kinase 3)
- UBR5 (ubiquitin protein ligase E3 component n-recognin 5)
- EIF1 (eukaryotic translation initiation factor 1)
- SREK1 (splicing regulatory glutamic acid and lysine rich protein 1)
- DIP2B (DIP2 acetate--CoA ligase B (putative))
- BMPR2 (bone morphogenetic protein receptor type 2)
- HIVEP2 (HIVEP zinc finger 2)
- MSN (moesin)
- INTS6 (integrator complex subunit 6)
- PRKCA (protein kinase C alpha)
- KLC1 (kinesin light chain 1)
- NPEPPS (aminopeptidase puromycin sensitive)
- PJA2 (praja ring finger ubiquitin ligase 2)
- RBM39 (RNA binding motif protein 39)
- ATP13A3 (ATPase 13A3)
- ITCH (itchy E3 ubiquitin protein ligase)
- LPP (LIM domain containing preferred translocation partner in lipoma)
- SLC2A3 (solute carrier family 2 member 3)
- TMOD3 (tropomodulin 3)
- KTN1 (kinectin 1)
- TANC2 (tetratricopeptide repeat, ankyrin repeat and coiled-coil containing 2)
- SPNS1 (SPNS lysolipid transporter 1, lysophospholipid)
- PHF21A (PHD finger protein 21A)
- DNAJC5 (DnaJ heat shock protein family (Hsp40) member C5)
- PALM2AKAP2 (PALM2 and AKAP2 fusion)
- CDC42BPA (CDC42 binding protein kinase alpha)
- HSPA8 (heat shock protein family A (Hsp70) member 8)
- TAOK1 (TAO kinase 1)
- ERRFI1 (ERBB receptor feedback inhibitor 1)
- TAF1D (TATA-box binding protein associated factor, RNA polymerase I subunit D)
- FOXO3 (forkhead box O3)
- MED13L (mediator complex subunit 13L)
- ATXN2 (ataxin 2)
- LDHA (lactate dehydrogenase A)
- TBC1D23 (TBC1 domain family member 23)
- RNF217 (ring finger protein 217)
- NGLY1 (N-glycanase 1)
- TPM3 (tropomyosin 3)
- RPS12 (ribosomal protein S12)
- ELL2 (elongation factor for RNA polymerase II 2)
- CNOT2 (CCR4-NOT transcription complex subunit 2)
- PCED1B (PC-esterase domain containing 1B)
- PHF20 (PHD finger protein 20)
- FMNL2 (formin like 2)
- ZSWIM6 (zinc finger SWIM-type containing 6)
- FNDC3B (fibronectin type III domain containing 3B)
- RBM6 (RNA binding motif protein 6)
- UBE2H (ubiquitin conjugating enzyme E2 H)
- ITPRID2 (ITPR interacting domain containing 2)
- NLK (nemo like kinase)
- VEZT (vezatin, adherens junctions transmembrane protein)
- AKAP9 (A-kinase anchoring protein 9)
- ANGPTL4 (angiopoietin like 4)
- HSPA4 (heat shock protein family A (Hsp70) member 4)
- ENO1 (enolase 1)
- THSD4 (thrombospondin type 1 domain containing 4)
- STK24 (serine/threonine kinase 24)
- PODXL (podocalyxin like)
- CAMTA1 (calmodulin binding transcription activator 1)
- PABPC1 (poly(A) binding protein cytoplasmic 1)
- DPYD (dihydropyrimidine dehydrogenase)
- MRTFA (myocardin related transcription factor A)

Decreased expression (100):
SMYD3, TPT1, SMC4, PNRC1, H3-3B, REV3L, OSMR, HNRNPH1, TRIO, NFE2L2, PPFIA1, ANKRD12, CENPF, RAB1A, GBE1, TUBB4B, DERA, TM4SF1, ASPM, MT2A, ARL15, JMJD1C, NCAPD2, LOC112694756, YTHDF3,
RPL35A, DIAPH3, NCOR1, TGFBR2, APLP2, PPP2CA, ATRN, NIPBL, KIAA1328, TMSB10, TEAD1, SEMA4B, RPLP0, TBC1D5, FBXL7, RPL35, APOLD1, MAP1B, STAT1, NFKBIZ, GNAQ, PRH1, CBL, ADAM17, ZNF267,
HMMR, RANBP17, GNAS, PPP1CC, TPX2, ZC3H6, IER3, KANSL1, ZBTB44, WDR45B, PPP6R3, SF1, MKI67, CENPP, LCORL, RBM33, ARL6IP1, PRR11, FBXL2, FUS, ZFR, RPL11, DSCAM, EMSY, CLIP1,
EGR1, NUFIP2, RPL30, NACA, DYNLRB1, NIBAN2, ARHGEF12, BSG, KIF18B, TTC3, CCPG1, RAB5A, ESF1, PAN3, CAV1, ILF3, PPP4R3A, DPP8, SERPINA2, IBTK, IL6ST, TOR1AIP2, STRBP, FAM120A, ACTG1
